Experiment: HMGA2 OE MOUSE GSE24071 CREEDSID GENE 2563 DOWN
Species: Mus musculus (genes given as human orthologs)
Database: ChEA3 benchmark signatures
Content: genes that go down after a single transcription factor is knocked out, knocked down or overexpressed (GEO study)

Genes (119):
- ALAS2 (5'-aminolevulinate synthase 2)
- ARMC5 (armadillo repeat containing 5)
- BACH2 (BACH transcriptional regulator 2)
- BANK1 (B cell scaffold protein with ankyrin repeats 1)
- BCL2L1 (BCL2 like 1)
- BTG2 (BTG anti-proliferation factor 2)
- C1QB (complement C1q B chain)
- C3 (complement C3)
- CCDC149 (coiled-coil domain containing 149)
- CCL5 (C-C motif chemokine ligand 5)
- CCR9 (C-C motif chemokine receptor 9)
- CD2 (CD2 molecule)
- CD72 (CD72 molecule)
- CD74 (CD74 molecule)
- CD79A (CD79a molecule)
- CHP2 (calcineurin like EF-hand protein 2)
- CTAG2 (cancer/testis antigen 2)
- CTSS (cathepsin S)
- CXCR2 (C-X-C motif chemokine receptor 2)
- CYBB (cytochrome b-245 beta chain)
- DPYSL2 (dihydropyrimidinase like 2)
- EIF4H (eukaryotic translation initiation factor 4H)
- ENDOU (endonuclease, poly(U) specific)
- ENTPD1 (ectonucleoside triphosphate diphosphohydrolase 1)
- F13A1 (coagulation factor XIII A chain)
- FAM181A (family with sequence similarity 181 member A)
- FCMR (Fc mu receptor)
- FCRL1 (Fc receptor like 1)
- FCRLA (Fc receptor like A)
- FN3K (fructosamine 3 kinase)
- FURIN (furin, paired basic amino acid cleaving enzyme)
- GBP4 (guanylate binding protein 4)
- GBP6 (guanylate binding protein family member 6)
- GGA3 (golgi associated, gamma adaptin ear containing, ARF binding protein 3)
- GPC2 (glypican 2)
- GPR141 (G protein-coupled receptor 141)
- GRM5 (glutamate metabotropic receptor 5)
- GTPBP2 (GTP binding protein 2)
- H2AC11 (H2A clustered histone 11)
- H2AC15 (H2A clustered histone 15)
- H2AC21 (H2A clustered histone 21)
- H2AC7 (H2A clustered histone 7)
- H2BC6 (H2B clustered histone 6)
- H2BC7 (H2B clustered histone 7)
- H4C2 (H4 clustered histone 2)
- H4C3 (H4 clustered histone 3)
- H4C4 (H4 clustered histone 4)
- H4C6 (H4 clustered histone 6)
- HOXB5 (homeobox B5)
- HSD17B11 (hydroxysteroid 17-beta dehydrogenase 11)
- IFIT3 (interferon induced protein with tetratricopeptide repeats 3)
- IFNL2 (interferon lambda 2)
- IGHM (immunoglobulin heavy constant mu)
- IGKJ1 (immunoglobulin kappa joining 1)
- IKZF3 (IKAROS family zinc finger 3)
- IL36G (interleukin 36 gamma)
- JCHAIN (joining chain of multimeric IgA and IgM)
- KCNJ14 (potassium inwardly rectifying channel subfamily J member 14)
- KRTAP10-10 (keratin associated protein 10-10)
- KRTAP20-2 (keratin associated protein 20-2)
- KYNU (kynureninase)
- LSP1 (lymphocyte specific protein 1)
- LTF (lactotransferrin)
- MAB21L2 (mab-21 like 2)
- MAGEA6 (MAGE family member A6)
- MAN2B1 (mannosidase alpha class 2B member 1)
- MCAM (melanoma cell adhesion molecule)
- MIR202 (microRNA 202)
- MIR30E (microRNA 30e)
- MIR339 (microRNA 339)
- MIR363 (microRNA 363)
- MTSS1 (MTSS I-BAR domain containing 1)
- MUC3A (mucin 3A, cell surface associated)
- MYL10 (myosin light chain 10)
- MYZAP (myocardial zonula adherens protein)
- OAZ2 (ornithine decarboxylase antizyme 2)
- OTUD1 (OTU deubiquitinase 1)
- PAX5 (paired box 5)
- PGLYRP1 (peptidoglycan recognition protein 1)
- PGPEP1L (pyroglutamyl-peptidase I like)
- PGR (progesterone receptor)
- PLAC1 (placenta associated 1)
- PLBD1 (phospholipase B domain containing 1)
- PRAM1 (PML-RARA regulated adaptor molecule 1)
- PRKACA (protein kinase cAMP-activated catalytic subunit alpha)
- PSAP (prosaposin)
- PTMS (parathymosin)
- RAB1B (RAB1B, member RAS oncogene family)
- RNF169 (ring finger protein 169)
- SAA3P (serum amyloid A3, pseudogene)
- SCGB1A1 (secretoglobin family 1A member 1)
- SLC41A2 (solute carrier family 41 member 2)
- SLC44A5 (solute carrier family 44 member 5)
- SLC4A1 (solute carrier family 4 member 1 (Diego blood group))
- SLC51A (solute carrier family 51 member A)
- SLC5A1 (solute carrier family 5 member 1)
- SLPI (secretory leukocyte peptidase inhibitor)
- SNORA44 (small nucleolar RNA, H/ACA box 44)
- SNORA7A (small nucleolar RNA, H/ACA box 7A)
- SNORD61 (small nucleolar RNA, C/D box 61)
- SP140 (SP140 nuclear body protein)
- SPI1 (Spi-1 proto-oncogene)
- SPRR2E (small proline rich protein 2E)
- SSTR5 (somatostatin receptor 5)
- SYNGAP1 (synaptic Ras GTPase activating protein 1)
- TENT5C (terminal nucleotidyltransferase 5C)
- TMBIM1 (transmembrane BAX inhibitor motif containing 1)
- TMEM50B (transmembrane protein 50B)
- TMEM98 (transmembrane protein 98)
- TRAPPC3 (trafficking protein particle complex subunit 3)
- TUBB2B (tubulin beta 2B class IIb)
- TUBB3 (tubulin beta 3 class III)
- UBL3 (ubiquitin like 3)
- UPK1B (uroplakin 1B)
- USF1 (upstream transcription factor 1)
- VAMP2 (vesicle associated membrane protein 2)
- VRTN (vertebrae development associated)
- WNT7A (Wnt family member 7A)
- ZDHHC1 (zDHHC palmitoyltransferase 1)
